Silenced gene: MRPL15
Species: Homo sapiens
Database: CM4AI KOLF21J CRISPRi Gene Perturbation Atlas, Harmonizome

Up-regulated genes (212):
ABCG5, ABI3, ABRA, ACADL, ACADS, ACOD1, ACVRL1, AKIRIN1, ALAD, ALAS2, ALDH3A1, ALOXE3, ANK2, ANKRD13D, ANKRD62, ANXA10, APOO, AQP7, ATP9B, AVP, BIN2, C4orf17, C8orf89, CAMK2A, CARMIL3,
CATSPERD, CCDC159, CCDC177, CCDC83, CCN3, CD34, CD81, CD8B, CDK20, CEBPZ, CELA1, CFHR3, CKB, CLCA4, CLCF1, CLDN14, CLEC4G, CLIC2, COX8C, CSNK2A3, CTSA, CYP26C1, CYP2C9, DCLK3, DDX39B,
DHDH, DLC1, DLX6, DOCK10, DRC5, DRD5, DUSP29, DYNC2I1, EDNRA, EEF1A1, EEF1D, EFCAB5, EIF3E, EREG, ESYT2, FAM186B, FAM240A, FAM90A11, FGFR1OP2, FMO2, FNDC1, FNTA, FOXR1, FSHR, GAL,
GATA5, GCM1, GINM1, GNAT3, GOLGA6L2, GPR61, GPRC5A, GPRC5D, GPS2, GUCA1C, H3C13, HERC4, HIPK4, IGLL1, IL9R, INSYN2A, IRF9, ITGB4, JCAD, KIF12, KLHL1, KLHL33, LARGE1, LCN12, LGALS4,
LRRC61, LRTM2, LY96, MEPE, MICU1, MISP, MKRN3, MLANA, MOG, MORC1, MOSPD1, MRPS31, MTURN, MUC13, MZT2B, NACA, NAGLU, NAPSA, NLRP6, NR2F1, NUGGC, NUTM2B, OCM, OLFM4, OR2A25,
OR4D10, OR6J1, PABPC1L2B, PARP3, PATE2, PCDHGA2, PDHX, PFN1, PHACTR3, PIK3AP1, PMP2, PNMA8C, PODN, POLD4, PPP2R2B, PRDM12, PRDX3, PRELP, PRRG2, PRSS54, PRSS55, PSG11, PSORS1C1, PTGFR, RASSF8,
RETNLB, RGS3, RNF13, RNPEP, ROPN1, ROPN1B, RP1L1, RPL7A, RPS13, RPS8, RTN2, SDS, SERINC4, SERPINB8, SHCBP1L, SHD, SHE, SLC25A31, SLC26A1, SLC31A2, SLC35D4, SLC35E2B, SLC46A3, SLC5A8, SLC9A3,
SLCO1B3, SPATA25, SST, STARD3NL, STATH, SUMO2, TACR2, TACSTD2, TCF21, TCN1, TEX13B, TLX2, TMEM100, TMEM106C, TMEM121, TMEM132D, TMEM158, TMEM217, TMEM45B, TMPRSS11F, TOP2B, TRH, TSFM, TSGA13, TSPAN19,
UGT1A7, VSTM1, WDR64, WNT10B, WNT3A, ZBED6, ZC3H3, ZEB2, ZGLP1, ZNF174, ZNF35, ZNF541
